CPC012 A375 6H-mwp00339-10.0
Homo sapiens, Enrichr library LINCS L1000 Chem Pert

Set type: genes differentially expressed after treatment with a drug or compound
Resource: https://clue.io/

Up-regulated or higher (13):
- GDPD5 (glycerophosphodiester phosphodiesterase domain containing 5)
- HAVCR1 (hepatitis A virus cellular receptor 1)
- ATG9A (autophagy related 9A)
- KCNA6 (potassium voltage-gated channel subfamily A member 6)
- FGA (fibrinogen alpha chain)
- OGFOD1 (2-oxoglutarate and iron dependent oxygenase domain containing 1)
- DTNA (dystrobrevin alpha)
- STK39 (serine/threonine kinase 39)
- MLNR (motilin receptor)
- ITGA2 (integrin subunit alpha 2)
- CREB3L1 (cAMP responsive element binding protein 3 like 1)
- KRT12 (keratin 12)
- NR3C1 (nuclear receptor subfamily 3 group C member 1)

Down-regulated or lower (10):
AMDHD2, APPBP2, DBH, DHRS2, FOSL1, HSPH1, ITGB5, MELK, PLK1, ZNF821
